# CPC004 VCAP 24H-terfenadine-10.0

Organism: Homo sapiens
Source: Enrichr library LINCS L1000 Chem Pert
Set type: genes differentially expressed after treatment with a drug or compound
Resource: https://clue.io/

Up-regulated or higher (32):
- ABL1 (ABL proto-oncogene 1, non-receptor tyrosine kinase)
- ADH5 (alcohol dehydrogenase 5 (class III), chi polypeptide)
- ARHGAP28 (Rho GTPase activating protein 28)
- BAX (BCL2 associated X, apoptosis regulator)
- CA12 (carbonic anhydrase 12)
- CASQ2 (calsequestrin 2)
- CCHCR1 (coiled-coil alpha-helical rod protein 1)
- CDC25B (cell division cycle 25B)
- CDS2 (CDP-diacylglycerol synthase 2)
- CFAP45 (cilia and flagella associated protein 45)
- CHMP2B (charged multivesicular body protein 2B)
- CHRD (chordin)
- CHRDL1 (chordin like 1)
- CIZ1 (CDKN1A interacting zinc finger protein 1)
- CLPX (caseinolytic mitochondrial matrix peptidase chaperone subunit X)
- CLTA (clathrin light chain A)
- CRISP1 (cysteine rich secretory protein 1)
- DLGAP1 (DLG associated protein 1)
- FAM53B (family with sequence similarity 53 member B)
- GHR (growth hormone receptor)
- GMNN (geminin DNA replication inhibitor)
- GNB5 (G protein subunit beta 5)
- IFT122 (intraflagellar transport 122)
- IFT74 (intraflagellar transport 74)
- INF2 (inverted formin 2)
- MOG (myelin oligodendrocyte glycoprotein)
- MSH6 (mutS homolog 6)
- NAXD (NAD(P)HX dehydratase)
- NOTCH1 (notch receptor 1)
- P2RY13 (purinergic receptor P2Y13)
- SORBS3 (sorbin and SH3 domain containing 3)
- TRIM2 (tripartite motif containing 2)

Down-regulated or lower (34):
ADCY2, CDKL5, IL27RA, BCAR3, GRK3, CES3, NR4A2, DUSP3, REEP4, EED, AMD1, OXCT1, TGFBR2, ARHGAP25, DAXX, BTN3A1, ANKRD2, CUL9, P4HA2, ODR4, ATP5MJ, DBN1, MYL9, FMO5, CCND2,
ACTB, PSME2, NPY, HNRNPC, LAGE3, KIFBP, GFI1B, ZNF862, GABRG2
